Organism: Homo sapiens
Source: CM4AI KOLF21J CRISPRi Gene Perturbation Atlas, Harmonizome

Up-regulated genes (269):
IQCC, MC4R, UQCR10, MKI67, TEX35, CUTA, ZBTB42, PBOV1, RAN, GTF2IRD2, BAAT, PRPH2, JCHAIN, TELO2, XAF1, GOSR1, NTSR2, TXNDC8, AMPD2, SCG2, GNA15, PIGZ, BTLA, ADAM33, ZFP90,
SCNN1G, LTK, CHAD, BBS5, ADCY4, CDK11B, RGMB, NPAP1, AADACL4, ELAVL4, GPR78, SCNN1D, SYNCRIP, DCUN1D5, MRPS24, CYP4A22, TSGA10, PTH2, GALNT15, SLC31A2, ZNF648, ADH5, MLANA, PIGR, SST,
PRG3, DMAP1, TEX53, KCNH8, ADORA3, FAM151A, LHX8, SMIM43, DTD2, PCDHGA2, CCL5, CYP1A1, NOTO, TEKT2, RIIAD1, GAL, ACVRL1, SPATA17, ASB9, KCNK4, RFC5, NRSN1, GPR150, ARMC10, BTNL9,
ITGA8, CFHR4, BEX3, PGAM4, IL27RA, NXNL1, NPHP4, LRRC14B, MOGAT3, PIK3CG, EBP, ABCB4, SOX1, FXYD3, C1QTNF8, CYP4F12, CATSPERZ, MTX1, SQOR, TUSC1, ARHGAP42, UBE2M, ATP10B, NUCB2, TMPPE,
TLR7, PODN, ZNF300, PES1, TPT1, GCSAM, BTNL8, TRMT112, STKLD1, SAMD5, REELD1, RORA, GJB1, SIVA1, NYX, MED17, KRTAP3-1, ACSL6, OXTR, GFAP, ADAM8, CES4A, IL5RA, LDAF1, THAP7,
IHO1, LRRC74A, CCDC170, SEZ6, CCDC198, NLRP9, MPHOSPH9, ASPA, TNFRSF6B, PPP2R1A, FGF4, VMO1, PNPLA1, GK3, LRRC10B, COPZ2, EXOC1L, ARL14EPL, TAT, SVOP, FOXA2, DCLRE1A, USH1G, FUZ, RPS14,
SMIM5, TLDC2, CATSPERH, MISP, PRAP1, ZNF410, CD5, SMO, OR52D1, TLR9, EML3, MPO, GBA3, KIF22, DEPP1, DMRT1, SOX5, GCLC, TMEM91, BCAS2, KRIT1, VCX3A, KLHL41, ST8SIA4, LY6G5C,
GDF7, RRAGC, OR2AG1, DMTN, PFKFB1, HSPB9, MGAM, MROH2A, AVP, NANOS3, EXTL1, CLUH, UBR1, APOL5, TBX6, ABCD2, TMEM184A, PLET1, NRG3, VPS37C, IL40, FGF9, HMX1, LENEP, BMX,
SCML4, EFEMP2, ARHGDIG, TEX13C, TPPP2, AGTRAP, PRDM1, PAGE4, KCNA6, CHI3L2, PCDHB7, MYH6, SERPINB8, DCTN4, EVI2B, POTEF, FBXO47, ELMO3, USP45, EIF4E2, TGM1, FITM1, ISL2, LUZP2, NXPE4,
ADAMTS19, C16orf78, PRR18, PITX2, IL15RA, TBATA, SPACA3, NT5DC4, EMC4, SMPD3, SLC17A5, NXPE1, KRT80, GCSH, NEUROG3, DEPDC7, SLC11A1, MYO1D, CBARP, TNS4, CYP27B1, OVOL3, MAGIX, BTBD19, PDC,
PSD2, SCRT2, CLDN2, CFAP99, CXXC5, TMSB15C, PCOLCE, CALR, FAAP20, NRN1, SSB, UBQLN1, NMUR2, PCDHA7, CIMAP1D, TRPM7, MAEL, GSTT2B, SPDYE18

Silenced gene: RABGAP1
